Organism: Homo sapiens
Source: Enrichr library LINCS L1000 Chem Pert
Set type: genes differentially expressed after treatment with a drug or compound
Resource: https://clue.io/

Up-regulated or higher (83):
ABI2, ADAM17, ADH5, AIMP2, AKIRIN2-AS1, AKR1A1, ALG12, APOE, ARHGEF10, ARHGEF4, ASMTL, ASRGL1, ATRAID, BAHCC1, BCL7C, BCLAF1, C1orf116, C2CD5, CA3, CACNA2D2, CAND1, CAND2, CAPG, CARS2, CCL18,
CCND2, CDHR1, CEP104, CHRNA4, CREB1, CREB3L1, CTNNAL1, CTTN, CYP2R1, CYP2W1, DNAJB4, DNAJC22, DTNB, DYRK2, EI24, EMC7, ENDOU, ERLIN1, EXTL2, FGF8, FOXC2, GLE1, GPR65, GPRASP3, GRN,
GUCY1A1, H2BC4, IMPG1, INKA2, INTS9, KCNF1, KIRREL1, KLF3-AS1, LAMP5, NCR1, NQO2, NRXN2, ODR4, PGAM1, PLPBP, PNP, PROS1, PTK2B, RAD50, RASA3, RPS6KB1, SNCA, SZRD1, TAF1A, TBC1D1,
ZNF93, ZNHIT1, ZPBP, ZRSR2, ZSCAN12, ZSCAN16, ZYX, ZZEF1

Down-regulated or lower (77):
- ATP8B4 (ATPase phospholipid transporting 8B4 (putative))
- LSR (lipolysis stimulated lipoprotein receptor)
- FGF2 (fibroblast growth factor 2)
- ETAA1 (ETAA1 activator of ATR kinase)
- APOL5 (apolipoprotein L5)
- CNOT4 (CCR4-NOT transcription complex subunit 4)
- DCAKD (dephospho-CoA kinase domain containing)
- CNOT2 (CCR4-NOT transcription complex subunit 2)
- DECR1 (2,4-dienoyl-CoA reductase 1)
- BHMT2 (betaine--homocysteine S-methyltransferase 2)
- GPLD1 (glycosylphosphatidylinositol specific phospholipase D1)
- CLNS1A (chloride nucleotide-sensitive channel 1A)
- EPX (eosinophil peroxidase)
- RPL39L (ribosomal protein L39 like)
- ANK2 (ankyrin 2)
- ARL1 (ARF like GTPase 1)
- BBLN (bublin coiled coil protein)
- FAM117A (family with sequence similarity 117 member A)
- EGFR (epidermal growth factor receptor)
- GINS3 (GINS complex subunit 3)
- CELA2B (chymotrypsin like elastase 2B)
- ATXN2 (ataxin 2)
- CENPN (centromere protein N)
- ACVR1 (activin A receptor type 1)
- ABCG1 (ATP binding cassette subfamily G member 1)
- AADAC (arylacetamide deacetylase)
- LBR (lamin B receptor)
- B4GALT7 (beta-1,4-galactosyltransferase 7)
- MTCL1 (microtubule crosslinking factor 1)
- ANO10 (anoctamin 10)
- GUCY1A2 (guanylate cyclase 1 soluble subunit alpha 2)
- ANXA3 (annexin A3)
- KIF14 (kinesin family member 14)
- CRK (CRK proto-oncogene, adaptor protein)
- CAT (catalase)
- CAPN9 (calpain 9)
- SIRAL2 (SIR2 antiphage like 2)
- AMD1 (adenosylmethionine decarboxylase 1)
- EHD2 (EH domain containing 2)
- DVL2 (dishevelled segment polarity protein 2)
- CALCRL (calcitonin receptor like receptor)
- ACTB (actin beta)
- MBTPS1 (membrane bound transcription factor peptidase, site 1)
- TMEM109 (transmembrane protein 109)
- CLDN11 (claudin 11)
- BCAR3 (BCAR3 adaptor protein, NSP family member)
- MEST (mesoderm specific transcript)
- APBB2 (amyloid beta precursor protein binding family B member 2)
- GAR1 (GAR1 ribonucleoprotein)
- WASF3 (WASP family member 3)
- TUBB6 (tubulin beta 6 class V)
- ASGR1 (asialoglycoprotein receptor 1)
- LRRC41 (leucine rich repeat containing 41)
- DUSP3 (dual specificity phosphatase 3)
- EIF4EBP1 (eukaryotic translation initiation factor 4E binding protein 1)
- RAI14 (retinoic acid induced 14)
- CNOT3 (CCR4-NOT transcription complex subunit 3)
- BABAM2 (BRISC and BRCA1 A complex member 2)
- CLTA (clathrin light chain A)
- ADRB2 (adrenoceptor beta 2)
- IGFBP1 (insulin like growth factor binding protein 1)
- CDC16 (cell division cycle 16)
- TM9SF3 (transmembrane 9 superfamily member 3)
- FXYD3 (FXYD domain containing ion transport regulator 3)
- CLEC5A (C-type lectin domain containing 5A)
- TOPBP1 (DNA topoisomerase II binding protein 1)
- MYL9 (myosin light chain 9)
- APOL3 (apolipoprotein L3)
- CES3 (carboxylesterase 3)
- CASKIN2 (CASK interacting protein 2)
- FKBP14 (FKBP prolyl isomerase 14)
- EXOC2 (exocyst complex component 2)
- FOLH1 (folate hydrolase 1)
- BCL6 (BCL6 transcription repressor)
- ATP2A3 (ATPase sarcoplasmic/endoplasmic reticulum Ca2+ transporting 3)
- AKTIP (AKT interacting protein)
- ALDOC (aldolase, fructose-bisphosphate C)

Set: CPC006 MCF7 24H-BRD-K08316444-0.63
